Set: IL18
Species: Homo sapiens
Database: Harmonizome dataset CM4AI KOLF21J CRISPRi Gene Perturbation Atlas
Description: interleukin 18. The protein encoded by this gene is a proinflammatory cytokine that augments natural killer cell activity in spleen cells, and stimulates interferon gamma production in T-helper type I cells. Alternatively spliced transcript variants encoding different isoforms have been found for this gene.[provided by RefSeq, Aug 2011] (NCBI Entrez Gene Database, 3606)
Set type: gene perturbation
Association: gene-gene perturbation associations by differential expression of gene A following perturbation of gene B
Measurement: gene expression by RNA-seq

Increased expression (235):
CD93, GRXCR2, UMOD, SLC25A45, APLN, REPS1, LYVE1, XCL1, SLC30A2, OPRL1, SHCBP1L, HYAL4, OSGIN1, NAPSA, IYD, GPR52, FBXL8, DUXB, DUXA, IL22RA1, BTC, FOXA2, SLC35G5, MYOM3, CA1,
ARSF, GAD2, STAP1, CLCF1, LEP, CD34, CACNG3, GPR171, IFITM10, CHIA, OR10G3, RXRG, OR4D9, UNC45B, POSTN, ADAMTSL5, FOXL2NB, MUC20, OXT, BHMT2, ATOH7, TAS2R13, TAS2R10, TGM3, LAPTM5,
KRABD1, PHF24, EIF2S3B, GBP2, LTB4R2, CXCL13, RHCE, STX11, SRGN, PDC, PLCZ1, CCN5, ANKRD40CL, CIMAP1A, SPATA31H1, PRR20G, STRIT1, NOTCH2NLB, SMIM31, SHISAL2B, PEAK3, NFILZ, CFAP157, ANO3, SMPX,
WDR64, MYH13, CYP3A7, DSG1, CCR6, KLHL30, OR2A7, DNMT3L, FPR1, KLHL34, SRL, PDE1B, HSPB6, ZNF441, TSPAN8, IMPG1, OSTN, TMEM119, PGA5, MS4A13, CDKN2A, EXOC3L4, SLC12A3, SIX2, BPIFC,
NIPAL4, P2RX6, LRRK2, FBXO47, TTC16, ZC3H11D, ITGA11, MESP1, CFAP61, ARL13A, COL9A3, RGCC, SEC14L3, FBXL22, HKDC1, SLC6A12, C16orf78, GABRR1, RANBP3L, BAHCC1, SHISA8, COX7B2, ALOXE3, ANKRD55, PDCD1LG2,
MAGED4B, ARHGAP40, LMX1B, CLEC18B, ZPBP, SLC36A2, GOLGA8R, GALNTL5, GSDMC, CFH, NLRP14, CASQ2, C11orf42, B4GALNT1, LY9, NT5C1B, CTSF, ATP10B, OR4D1, PSG8, KRTAP10-6, NKX6-2, CAPSL, CRTAM, SPINK9,
TSKS, ANKRD33, MAPK11, AQP8, TSPAN32, MAGEB17, SPRN, CPZ, OR9Q1, IL17REL, LRRC46, LRRC43, RGSL1, CXCR6, C9orf57, RNASE13, MAP3K19, CDHR4, CD8B, PXT1, SMIM23, ANKRD63, FUT3, CXCR2, NPPA,
SLCO1C1, NUTM2B, PDCD1, GRAMD1A, DDX47, TRAPPC3, ZNF600, SDR39U1, XRN2, IRAK1, MYADM, CRTC2, SLC35F2, CRHR2, OR9H1, ZMYM2, FSAF1, MED17, FAM181B, VSTM2B, LRRD1, ATRNL1, SNX18, ASTE1, TELO2,
BLVRB, HSD17B1, ZBTB1, CUX2, CCDC85C, RAB3B, ATP2A2, ANKRD42, HMGCS1, MYBL2, WDR18, CLPP, ZNRF1, MYT1L, ZBTB7C, FGF18, LY96, CAGE1, NTF4, PPP1R3C, TMEM236, CC2D2B, TRIAP1, SYT3, MTMR2,
THSD7B, STX12, GGH, TVP23A, RNLS, ZNF551, ZNF286A, USP28, HAGH, FDX2

Decreased expression (107):
MMP20, DCAF12L2, SPTBN5, LMO2, GNA15, DUSP10, IGFL4, SOX9, RAB40A, UPK3A, MUC5B, KCNJ8, ARHGAP36, FAM216B, BMP4, CPLX1, LRRIQ4, CHTF8, MS4A12, LGI1, TMEM215, FGF16, HRH1, HAP1, ARHGAP15,
PLA2G2C, LINC02798, SDS, STARD6, ADGRD1, H2BC26, TNFSF9, ATP5MGL, LMOD3, PCDHGA8, CPSF4L, OR56A1, TMEM179, DNAJC12, C1QL2, TSLP, AQP4, NTPCR, UBXN2B, TMEM102, CCK, CPD, KTI12, GDE1, PTPRN2,
KRABD5, LSM5, SPAG17, SULF2, ZWILCH, POM121L2, WIPI2, WDR12, BAZ2B, TMPRSS11E, BPNT2, SLC41A3, FAM76A, JRKL, LIG1, BHMT, DNA2, MRPL12, HSPA14, RPL12, STK31, TMEM82, VEGFD, LGR5, SYNM,
CSRP1, PSAP, CREG1, IL11RA, CNGA4, KPNA6, SLC1A4, MYOCD, GRK4, WDR31, EMG1, GIPR, CD164L2, LDHD, PSMG2, DNTTIP1, PLSCR3, CD101, UBP1, PCDHB5, MCM7, NT5DC3, ZNF182, TOPBP1, ZWINT,
WFDC2, GLIPR2, SYT4, HDAC10, CTSC, ZSCAN9, HACD3
